Clopamide
Homo sapiens, Enrichr library LINCS L1000 Chem Pert Consensus Sigs

Set type: genes differentially expressed after treatment with a drug or compound
Resource: https://maayanlab.cloud/sigcom-lincs/#/Download

Up-regulated or higher (247):
ABCA8 ACACA ACKR3 ACLY ACOX3 ACTC1 ADGRG6 ADIPOQ AGTR1 AKR1B10 ALDH1A2 ALDH3A1 ALOX5 ANK2 ANXA6 AQP3 ARMCX3 ATP5MC3 BLVRB CANT1 CASP10 CCND2 CD34 CD69 CDK6
CDKN2C CEACAM6 CETN2 CHAC1 CHST15 CIAPIN1 CLIC5 CNDP2 COL14A1 COL4A6 COMMD10 COPS7A CRABP2 CTNND1 CTSE CTSK CXCL14 CYP1B1 CYTL1 DACH1 DCHS1 DDX3Y DEFA5 DHRS2 DIPK1A
DKC1 DLC1 DNAJC12 DSE DUSP11 EGFL6 EHBP1 EIF1AY EMP3 ERLIN1 FABP5 FAM13A FCGRT FLRT2 FNDC3B FOXF1 FUT8 FZD2 G0S2 G6PD GALC GALNT3 GHR GNA15 GNAS
GNG5 GPX2 GREM1 GRK5 GRWD1 GSDMB HAT1 HBB HEBP1 HEPH HMG20B HMGA2 HSPA2 IARS2 ICAM2 ID1 ID3 IFI44 IGFBP6 INPP4B IRAK1 ISL1 ISOC2 ITGB1BP1 ITM2C
JCHAIN KBTBD11 KCTD12 KDM3B KDM5D KIAA0753 KPTN LAGE3 LAMB1 LASP1 LDB2 LEPR LGALS1 LGALS3BP LIMK2 LPAR6 LPIN1 LRRC17 LXN MAGEA12 MAGEA3 MAGEA6 MAP2K6 MAP7 MBD2
MCTP1 MDFIC MDM4 MECOM MEOX2 MFAP2 MFAP4 MIF MIS18BP1 MN1 MSRB2 MTX2 MZB1 NETO2 NME4 NNAT NPY NR2F1 NUP85 OGN OLFM4 OLFML3 ORC1 PAFAH1B1 PAN2
PAPSS1 PCNA PDE10A PENK PFKM PIP4K2B PITX2 PLA2G2A PLAC8 PLCB1 PLSCR1 PLXNC1 POLE2 PPARG PPIB PPP2R3C PROM1 PRUNE2 PSMB3 PSMD10 PTP4A3 QPCT RCBTB2 REG1A REG1B
REG3A REXO2 RGS4 RHOBTB1 RHOBTB3 RPS4Y1 RTN2 SAMSN1 SCAF4 SCD SERHL2 SERTAD3 SFRP1 SFRP4 SLC12A7 SLC16A5 SLC2A5 SMAD7 SNCAIP SP100 SPATS2L SPG21 SPINK1 SPINK4 SPINT2
SRGN SUB1 SUPV3L1 SYNM TAC1 TACSTD2 TARDBP TCF21 TCIM TGFBI TGM2 THSD7A TIMM9 TLE4 TLK2 TLN2 TM4SF1 TM4SF20 TMEM100 TMEM14A TMEM164 TMEM70 TMPO TNFRSF1A TP53I3
TPBG TPD52 TPM2 TPPP3 TRAPPC6A TRMT61B TRPA1 TSEN34 TSPAN8 UBE2A UBQLN2 UBR7 UMOD UQCRFS1 USP3 VAMP8 ZC3H15 ZFHX4 ZMYM2 ZMYM4 ZNF217 ZNF586

Down-regulated or lower (246):
A2M, ACBD3, ADAM28, ADAMDEC1, ADAMTS5, ADCY1, AKAP12, ALDH5A1, APOD, ARG1, ARID5B, ATP2B2, ATP6V1D, AXL, BCAT1, BHLHE41, BIK, BRD4, BTG1, C3, CA2, CAV2, CBS, CCL19, CCNB1IP1,
CD19, CD2, CD3E, CD52, CD59, CD81, CEBPB, CEP170B, CEP57, CHST1, CHST2, CLDN1, CLDN4, CLNS1A, CLU, COL15A1, COMP, CP, CRK, CST3, CST7, CTH, CX3CR1, CXADR, CXCL13,
CXCL8, CXCL9, DAZAP2, DDAH1, DDX21, DEFB1, DNAJA3, DSP, DUSP4, DUSP6, EFCAB14, EGR1, EGR3, EHF, EIF3E, EIF4G1, EIF5B, ELF5, EMC3, ENPP1, EPHA3, EPS8, EREG, ERGIC2, ESR1,
FAM3C, FBXO28, FBXW2, FOSB, GABRP, GADD45G, GIMAP5, GLDC, GLG1, GLTP, GMPR, GNAI2, GOLGA3, GOLT1B, GPNMB, GPR137B, GPRC5B, GRAMD2B, GRB14, GSTT1, GTPBP8, GZMK, HAL, HECA, HLA-B,
HLA-E, HLA-F, IER2, IL2RB, IL7R, INSR, IPO7, ITPKB, ITPR3, JAG1, KDM7A, KDSR, KLF4, KLF5, KLF6, KPNA6, KRT14, KRT15, KRT17, KRT23, LBH, LCAT, LGALS3, LTB, LTF,
MACF1, MAFB, MAMLD1, MCL1, MGP, MICAL2, MKNK2, MKRN1, MLXIP, MMP10, MMP9, MRPS16, MS4A1, MT1H, MT1HL1, MT1X, MUC5B, MYBL1, MYBL2, NAA50, NANOG, NAV2, NBPF10, NCALD, NCK1,
NDRG2, NFIB, NKX2-2, NKX3-1, NPIPA1, NRN1, NT5E, NVL, OSMR, PAK1, PEA15, PEBP1, PER2, PHLDA1, PHLDA2, PITPNC1, PLA1A, PLA2G2D, PNRC1, PPID, PPME1, PPP3CB, PRDX2, PRNP, PSAP,
PTGDS, PTGES, PTPRZ1, PYGB, RAD23B, RAP2A, RBM3, RBPJ, RCAN1, RDH11, RELB, RFNG, RGCC, RGS17, RPL36AL, RUNX1, S100A2, SAMD4A, SDC4, SEC62, SELENOP, SERINC5, SERPINA3, SERPINE2, SETD5,
SHROOM2, SHTN1, SLC25A37, SLC38A1, SLC39A14, SLC6A8, SLPI, SNAP25, SNX7, SORBS2, SSPN, ST3GAL1, ST3GAL6, STAR, STAT3, STOM, SYT1, TATDN2, TDO2, TENT5A, TIMP1, TMEM45A, TMEM87A, TNFRSF12A, TOMM20,
TOMM34, TRIB1, TRIM2, TRPS1, TSPYL2, TSPYL5, TUBB2A, TXNIP, UGP2, VSNL1, WFDC2, WNT5A, WSB2, ZHX2, ZIC1, ZKSCAN1, ZMAT3, ZNF266, ZNF277, ZNF281, ZNF91
